Organism: Homo sapiens
Source: Harmonizome dataset LINCS L1000 CMAP Signatures of Differentially Expressed Genes for Small Molecules
Set type: small molecule perturbation
Association: gene-small molecule associations by differential expression of gene following small molecule perturbation
Measurement: gene expression by L1000 assay

Increased expression (127):
1060P11.3, ABCG1, ABHD4, ACKR3, ADIRF, AHNAK, AKR1C1, AKR1C2, ANGPTL2, AOPEP, APOD, ASS1, ATP2B1, ATP9A, BBX, BLVRB, BNIP3L, BTG1, C1R, CA12, CAPN1, CBLB, CCN3, CCNG2, CD14,
CD163, CFB, CFD, CLDN7, CLU, CTSD, CXADR, DAB2, DCN, DDR1, DNAJB2, DNAJC12, DNAJC6, DSP, EFNA1, F13A1, FAM13A, FBLN1, FHL1, FOLR1, GAA, GATA3, GLRX, GLUL, GPX2,
GSE1, GSN, GSTM3, H2AC25, H2AC6, H2BC12, HBB, HSPB8, ID1, IDUA, IFI27, IFITM1, JUP, KLHL24, KRT19, KYNU, LCN2, LRRN3, MECOM, MEIS1, MUC1, MXI1, MXRA5, NDRG1, NEBL,
NUPR1, OPLAH, P4HTM, PAM, PDCD4, PDGFD, PDGFRA, PERP, PLPP3, PLPPR4, PLTP, PNRC1, PRDX2, PRKAR2B, PTGES, PTPRC, RALGDS, RARRES1, RETREG1, S100A4, SCPEP1, SELENOP, SERPINA3, SERPINF1, SH3BP5,
SH3YL1, SLC16A7, SLC6A8, SMPDL3A, SOD2, SPATA20, SPINT1, ST6GALNAC2, STC1, SULT1A1, SYBU, SYNE2, TENT5A, TM7SF2, TRIM29, TRPS1, TSC22D3, TXNIP, UST, VAV3, VNN1, VWA5A, WFDC1, XIST, YPEL5,
ZIC1, ZNF91

Decreased expression (166):
ACTN1, ANO1, ANP32B, ANP32E, ANXA1, ANXA3, APOBEC3B, ASF1B, ASPM, ATAD2, AURKA, AXL, BIRC5, BRCA1, BUB1, CCK, CCN1, CCNA2, CCNB2, CCND1, CCNF, CD200, CDC20, CDC25A, CDC25B,
CDC45, CDC6, CDCA3, CDCA8, CDK1, CDKN3, CENPA, CENPF, CENPN, CENPU, CEP55, CKS1B, CKS2, COL10A1, CSE1L, CXCL1, DBF4, DCK, DDX3Y, DEPDC1, DHFR, DLGAP5, DNAJC9, DONSON, DTL,
DUSP4, DUSP6, EGR1, EGR2, EGR3, EIF4EBP1, EIF5A, ESPL1, ETV5, EXO1, EZH2, FABP5, FANCG, FANCI, FBXO5, FEN1, FN1, FOSL1, FOXM1, GINS1, GINS2, GTSE1, HJURP, HMGA2, HMGB2,
HMMR, IGL, ITGB1BP1, ITGB5, KIF11, KIF14, KIF15, KIF18B, KIF20A, KIF23, KIF4A, LAMA3, LBR, LIG1, LMNB1, MAD2L1, MALL, MCM10, MCM2, MCM3, MCM4, MCM5, MCM6, MCM7, MELK,
MKI67, MLPH, MYBL2, NAV3, NCAPG, NCAPG2, NCAPH, NDC80, NEK2, NOP56, NT5E, ORC6, PARP2, PBK, PCLAF, PCNA, PHGDH, PHLDA1, PHLDA2, PIMREG, PLK1, POLE2, PRC1, PRIM1, PSAT1,
PTTG1, RACGAP1, RAD51AP1, RFC3, RFC4, RFWD3, RPS4Y1, RRM2, SERPINE2, SET, SFRP1, SHCBP1, SMC2, SMC4, SNRPB, SPARC, SPC25, SPDL1, STEAP1, STMN1, SUB1, SUV39H1, TACC3, TMEM158, TMEM97,
TMPO, TOP2A, TPX2, TRIP13, TTK, TUBB, TUBB4B, TUBB6, TYMS, UAP1, UBE2C, UBE2S, UPP1, VRK1, YKT6, ZWINT

Gene set: BRD-K50168500_canertinib_MCF10A_24_h_1.11_um
